CPC001 VCAP 6H-nnc 05-2090 hydrochloride-10.0
Homo sapiens, Enrichr library LINCS L1000 Chem Pert

Set type: genes differentially expressed after treatment with a drug or compound
Resource: https://clue.io/

Up-regulated or higher (26):
- DNAJC9 (DnaJ heat shock protein family (Hsp40) member C9)
- DSG2 (desmoglein 2)
- ZNF93 (zinc finger protein 93)
- ZSCAN12 (zinc finger and SCAN domain containing 12)
- DLGAP1 (DLG associated protein 1)
- ZP2 (zona pellucida glycoprotein 2)
- CFAP45 (cilia and flagella associated protein 45)
- ABL1 (ABL proto-oncogene 1, non-receptor tyrosine kinase)
- CHRDL1 (chordin like 1)
- ZYX (zyxin)
- CBFA2T2 (CBFA2/RUNX1 partner transcriptional co-repressor 2)
- POLR1HASP (POLR1H antisense, pseudogene)
- CA12 (carbonic anhydrase 12)
- NOTCH1 (notch receptor 1)
- ZRSR2 (zinc finger CCCH-type, RNA binding motif and serine/arginine rich 2)
- ZPBP (zona pellucida binding protein)
- ZNRF4 (zinc and ring finger 4)
- ZNF84 (zinc finger protein 84)
- ZSCAN16 (zinc finger and SCAN domain containing 16)
- ZNF839 (zinc finger protein 839)
- CACYBP (calcyclin binding protein)
- ZNHIT1 (zinc finger HIT-type containing 1)
- ARHGAP28 (Rho GTPase activating protein 28)
- GNB5 (G protein subunit beta 5)
- NAXD (NAD(P)HX dehydratase)
- ZZEF1 (zinc finger ZZ-type and EF-hand domain containing 1)

Down-regulated or lower (7):
- WASHC3 (WASH complex subunit 3)
- SLC25A13 (solute carrier family 25 member 13)
- FBXO9 (F-box protein 9)
- HUNK (hormonally up-regulated Neu-associated kinase)
- TANC2 (tetratricopeptide repeat, ankyrin repeat and coiled-coil containing 2)
- ZNF10 (zinc finger protein 10)
- TALDO1 (transaldolase 1)
